# Oncogene Addiction Medullary Thyroid GSE114069 1

Organism: Homo sapiens
Source: Enrichr library RNAseq Automatic GEO Signatures Human
Set type: genes differentially expressed between conditions of a GEO RNA-seq study

Up-regulated or higher (250):
ABCA5, ABCB4, ABTB2, AC007325.2, ACOX2, ADA, ADAM19, ADAM23, ADAMTS17, ADGRD1, ADGRG2, AGAP9, AGR2, AHNAK2, AKAIN1, ALDH1L2, ANGPT1, ANKFN1, APOBEC3C, ARHGEF17, ARMCX2, ARMCX3, ATP2B2, ATP8A2, ATP8B2,
BAIAP2L1, BARHL1, BASP1, BCHE, BRDT, BTN1A1, C3orf36, C9orf72, CAAP1, CABP7, CACNA1C, CCDC154, CCDC68, CD200, CGNL1, CLEC3A, CLIP4, CNTN4, CSNK1A1P1, CT45A10, CT45A5, CUEDC1, CXCL13, CYB5R2, CYP3A5,
DAB1, DCX, DIAPH2, DIO1, DLGAP2, DNAJC15, DNAJC22, DPP6, DRD5, EDIL3, EGF, EIF3FP3, EPB41L3, EPDR1, EVC, F7, FAM133A, FBXW8, FKBP9P1, FMOD, FN1, FOCAD, FREM1, FTCDNL1, GABARAPL1,
GABBR2, GABRA1, GABRE, GDAP1L1, GDPD5, GFRA1, GRAMD1B, GRIA1, GRIA3, GUCY1B2, HDAC9, HEBP1, HECW1, HKDC1, HNMT, HOXB9, HOXC10, HOXC11, HOXC4, HOXC5, HOXC8, HOXC9, HR, IKBKE, IL12RB2,
IRX4, ITGB6, KCNK15, KIRREL1, KLHDC8A, KLK11, KRT127P, LAMA3, LAMB3, LDLRAD1, LGR5, LMO3, LMO4, LRRIQ3, LY6K, LYPD6, MACROH2A2, MAGEA1, MAGEA8, MAGEC2, MAGEC3, MAP3K8, MATN4, MBNL2, MCC,
MGLL, MMP11, MOGAT2, MYL9, MYO16, MYO1G, MYOM2, NALCN, NBPF6, NHSL3, NLRP2, NRG3, NRP2, NRXN3, NTRK3, OLFM2, OLFM3, OTOR, OTOS, PAGE5, PALLD, PARP4, PAX2, PCDHA1, PCP4,
PDE1B, PDPN, PEG3, PEX5L, PIWIL4, PLAG1, PLCB2, PLEKHH2, PNMA5, PNMA6A, PPFIBP1, PPP1R2P10, PRNP, PRSS21, PSMA8, PSMC1P10, PTPRD, QPRT, RAB27B, RASGEF1C, RASL10B, RBFOX1, RDH10, RETREG1, RP11-174O3.3,
RP11-310H4.6, RP11-641A6.5, RP11-798K23.5, RP4-669P10.19, RPS18P6, RTN4RL2, RUBCNL, RYR2, S100A4, SAGE1, SALL1, SCGB2A1, SCN3B, SCRT2, SELENOP, SEMA3E, SEMA3F, SEMA5A, SEMA5B, SERPINA6, SERPINH1, SERTAD4BP, SFRP1, SGIP1, SH3RF3,
SHISA6, SIL1, SLC1A7, SLC43A1, SLCO2A1, SLIT3, SMAD9, SMPD3, SNTB1, SORBS1, SPATA13, SPATS2L, SPMAP2, SPOCK1, SPTSSB, ST3GAL6, ST8SIA2, STK32B, STOX2, STS, STXBP6, SUSD5, SYNE3, SYNM, TCEAL5,
TFF1, THBS2, THNSL2, THSD7A, THUMPD3P1, TIMP3, TMEM132B, TMEM132D, TMT1A, TSPAN2, TUBBP6, UBE2E2, UTRN, VANGL2, VEGFA, VSTM2L, WDFY4, WDR25, ZDBF2, ZDHHC22, ZG16B, ZIM2, ZNF135, ZNF385A, ZSCAN18

Down-regulated or lower (250):
PDE4A TRIP10 PPP1R26 SIRPA GPR142 FMNL2 NID2 MICAL2 EPHX3 SPMIP9 GUSBP8 CELSR1 LGI2 GRID2 TTBK1 TSPEAR HTR4 DNAH10 ADAMTS20 CHRM2 CDK6 RADX MAL GALNT3 LHFPL6
ZNF395 HOXD3 ALK SYTL5 GABRG1 ARHGEF10L GLI3 ZNF727 SULT4A1 IRAK3 LOXL4 IMPA2 BMPER LDAF1 MACC1 POU4F1 CRYM RNF11 RASSF6 ITGB8 MARK1 AIF1L LIN7A LRRN4 ZFP57
KHDRBS2 NRG1 BCL6B OR2W3 CRHBP PDGFD TMEM150C FAM9C KCNH5 PRX PCBP3 NHSL2 TCF7L1 RAX RTL5 SFMBT2 UBE2Q2 STMN2 NTSR2 MTX3 TRO SNCA SLC6A3 POU6F2 ANKRD6
IKZF1 SVEP1 UNC5A DPP10 SLC4A10 HPCAL4 FAM163B AC103563.3 SLC35F1 ANTXR1 VWF DDX4 TMEM176B CSGALNACT1 CNTLN RASAL2 GPAT2 SLFN11 HEPACAM2 CELF2 LRRC10B PRMT8 DNAH17 TTLL7 ALOX5
ZNF502 SIPA1 TEX15 USP43 ENPEP RNF175 SLC8B1 LCN10 HENMT1 VAV2 CTDSPL RP11-810K23.10 MAGEA10 TDRD9 UGT8 C6orf141 RP11-93O17.1 EPB41L4A HSD3B7 TBX1 PXDN SCN11A TFAP2B RP5-1063M23.3 DAAM2
GLYATL1P2 SCN3A ASB18 VIPR1 CPNE8 BEST3 SLC6A20 SV2B HS6ST3 CAMK2N1 ALDOC NTNG1 HOXD8 SAMD12 SPON1 SCN4A SCN1B EEIG1 RTL8A TES GRIN2A DPY19L2P4 PRTG ZDHHC15 S100A16
PPDPFL RP4-673D20.3 DOK4 KCND3 RALGPS1 KLF7 DOK7 ADAMTS14 FXYD5 TRIM58 ANK1 KIF19 LYNX1 SORD CCDC162P RIN1 ADD2 PKHD1 ADGRF5 PDE1C MS4A8 OR2T8 MYRIP DPP4 GAB4
PLEKHG4B IGHG4 NBPF8 GRIA4 ITPR2 GFOD1 MCF2 OPRK1 OCA2 IGSF3 ASZ1 SLFN13 TNS1 AKT3 ZNF880 KCNH6 SLC39A4 GS1-600G8.4 FGF10 SLC36A1 DBH PNMA2 RUNX3 ABCA13 PARP12
PRXL2A PLA2G3 MST1R ARK2C DPF1 SCIN SMC1B CD81 NR4A2 MUC12 CNKSR3 CACNA1B MLPH CDH18 TNFRSF18 TNFRSF11B NT5DC3 NPTX1 GABRG3 CITED1 KRT40 KCNJ12 NPTX2 USH1C SRGAP1
SCN7A WDR72 FCGBP PTGS2 KIF26A FIGN PTPDC1 DPYSL2 SPAG6 AMPD3 ELAVL3 ADCY1 EPHA2 VAV3 GRAMD2A JPH1 VSTM2A ZNF804B KCNE5 AC240274.1 MUC3A S100Z NF1P8 TBR1 CRYBG3

Study: GSE114069
